Organism: Homo sapiens
Source: Harmonizome dataset Tahoe Therapeutics Tahoe 100M Perturbation Atlas
Set type: drug perturbation
Association: gene-drug perturbation associations by differential expression of gene following drug perturbation
Measurement: gene expression by RNA-seq

Increased expression (100):
- EEF1A1 (eukaryotic translation elongation factor 1 alpha 1)
- VEGFA (vascular endothelial growth factor A)
- HSP90AB1 (heat shock protein 90 alpha family class B member 1)
- CENPF (centromere protein F)
- MKI67 (marker of proliferation Ki-67)
- NPM1 (nucleophosmin 1)
- TRIO (trio Rho guanine nucleotide exchange factor)
- TOP2B (DNA topoisomerase II beta)
- RPL3 (ribosomal protein L3)
- HNRNPU (heterogeneous nuclear ribonucleoprotein U)
- VIM (vimentin)
- EEF1G (eukaryotic translation elongation factor 1 gamma)
- HSP90AA1 (heat shock protein 90 alpha family class A member 1)
- PABPC1 (poly(A) binding protein cytoplasmic 1)
- P4HA1 (prolyl 4-hydroxylase subunit alpha 1)
- PDE4D (phosphodiesterase 4D)
- EIF3A (eukaryotic translation initiation factor 3 subunit A)
- SFTPA2 (surfactant protein A2)
- IMMP2L (inner mitochondrial membrane peptidase subunit 2)
- ASAP1 (ArfGAP with SH3 domain, ankyrin repeat and PH domain 1)
- ITGAV (integrin subunit alpha V)
- H1-4 (H1.4 linker histone, cluster member)
- PRELID2 (PRELI domain containing 2)
- MAP4K4 (mitogen-activated protein kinase kinase kinase kinase 4)
- KTN1 (kinectin 1)
- KMT2E (lysine methyltransferase 2E (inactive))
- LINGO2 (leucine rich repeat and Ig domain containing 2)
- PTK2 (protein tyrosine kinase 2)
- HSPA8 (heat shock protein family A (Hsp70) member 8)
- NFIB (nuclear factor I B)
- TSHZ2 (teashirt zinc finger homeobox 2)
- DST (dystonin)
- BNIP3 (BCL2 interacting protein 3)
- DNAJC5 (DnaJ heat shock protein family (Hsp40) member C5)
- UACA (uveal autoantigen with coiled-coil domains and ankyrin repeats)
- STMN1 (stathmin 1)
- CKAP5 (cytoskeleton associated protein 5)
- PKM (pyruvate kinase M1/2)
- CDK19 (cyclin dependent kinase 19)
- SETD5 (SET domain containing 5)
- HSPD1 (heat shock protein family D (Hsp60) member 1)
- NIN (ninein)
- APLP2 (amyloid beta precursor like protein 2)
- DOCK3 (dedicator of cytokinesis 3)
- YBX1 (Y-box binding protein 1)
- HNRNPR (heterogeneous nuclear ribonucleoprotein R)
- ZNF638 (zinc finger protein 638)
- CENPE (centromere protein E)
- TOP2A (DNA topoisomerase II alpha)
- DYNC1H1 (dynein cytoplasmic 1 heavy chain 1)
- HUWE1 (HECT, UBA and WWE domain containing E3 ubiquitin protein ligase 1)
- EIF4B (eukaryotic translation initiation factor 4B)
- HNRNPA1 (heterogeneous nuclear ribonucleoprotein A1)
- B3GALT1 (beta-1,3-galactosyltransferase 1)
- BRD2 (bromodomain containing 2)
- CSNK1A1 (casein kinase 1 alpha 1)
- MEST (mesoderm specific transcript)
- PCM1 (pericentriolar material 1)
- ARID1B (AT-rich interaction domain 1B)
- ARHGAP21 (Rho GTPase activating protein 21)
- RPS6 (ribosomal protein S6)
- RPL4 (ribosomal protein L4)
- TAOK1 (TAO kinase 1)
- COL5A2 (collagen type V alpha 2 chain)
- TMSB4X (thymosin beta 4 X-linked)
- PTEN (phosphatase and tensin homolog)
- NUMA1 (nuclear mitotic apparatus protein 1)
- STAG2 (STAG2 cohesin complex component)
- ARID1A (AT-rich interaction domain 1A)
- TET1 (tet methylcytosine dioxygenase 1)
- SPTBN1 (spectrin beta, non-erythrocytic 1)
- RPL32 (ribosomal protein L32)
- FAM168A (family with sequence similarity 168 member A)
- ASCC3 (activating signal cointegrator 1 complex subunit 3)
- PRRC2C (proline rich coiled-coil 2C)
- RNF145 (ring finger protein 145)
- ACIN1 (apoptotic chromatin condensation inducer 1)
- METTL15 (methyltransferase 15, mitochondrial 12S rRNA N4-cytidine)
- RBM39 (RNA binding motif protein 39)
- PDS5A (PDS5 cohesin associated factor A)
- SET (SET nuclear proto-oncogene)
- ASH1L (ASH1 like histone lysine methyltransferase)
- EIF4G2 (eukaryotic translation initiation factor 4 gamma 2)
- SPTAN1 (spectrin alpha, non-erythrocytic 1)
- CKAP2 (cytoskeleton associated protein 2)
- BTBD3 (BTB domain containing 3)
- PTGES3 (prostaglandin E synthase 3)
- ADM (adrenomedullin)
- SON (SON DNA and RNA binding protein)
- TNIP1 (TNFAIP3 interacting protein 1)
- BCOR (BCL6 corepressor)
- TXNRD1 (thioredoxin reductase 1)
- SMC1A (structural maintenance of chromosomes 1A)
- CCT5 (chaperonin containing TCP1 subunit 5)
- PDE10A (phosphodiesterase 10A)
- SCAF11 (SR-related CTD associated factor 11)
- ERC2 (ELKS/RAB6-interacting/CAST family member 2)
- GSK3B (glycogen synthase kinase 3 beta)
- ZFC3H1 (zinc finger C3H1-type containing)
- CCNL1 (cyclin L1)

Decreased expression (100):
PEG10, TPK1, CADM2, KAZN, MT2A, RPS24, ZEB1, NAP1L1, MEOX2, RLF, HMGA2, RABGEF1, NBEA, TULP4, RPL37, TPST1, REV3L, NF1, RPL34, ARID2, ZFHX3, RPL35A, NFAT5, BCAS3, RPL9,
GMDS, TUT4, RAB7A, SMYD3, PLEKHB2, COL1A2, RPL12, RPS23, CBFA2T2, SIK3, SUPT3H, TPT1, ATP8A1, APBB2, SLC25A5, UST, RPL31, DEK, TMSB10, NT5C2, RPL36A, JMJD1C, RPLP0, TRIM24, RPL26,
AP3B1, USP15, OSBPL9, PDGFC, NFATC3, RNF130, MKLN1, PTP4A2, RPL13A, RPS3, NFIA, TSC22D1, BTBD9, EVI5, MON2, MTHFD1L, MAML3, GPATCH8, RBM33, AOPEP, AFF4, CD55, PHTF2, RPL37A, LDHA,
ACTG1, KPNB1, PDSS2, CHCHD2, RPS13, MICU1, UTRN, ALDH1A2, ATE1, SMIM44, MAP4K5, PTPRF, SHISA3, SCD, VDAC1, COL4A5, KIF13A, UQCRB, IGF2R, FNDC3B, COX5A, TEAD1, GNS, PTMA, CTBP2

Set: Pasireotide (acetate)_AN3 CA
Pasireotide (acetate) perturbation in AN3 CA cell line (Tahoe Therapeutics)
